Organism: Homo sapiens
Source: Harmonizome dataset LINCS L1000 CMAP Signatures of Differentially Expressed Genes for Small Molecules
Set type: small molecule perturbation
Association: gene-small molecule associations by differential expression of gene following small molecule perturbation
Measurement: gene expression by L1000 assay

Increased expression (71):
- 1060P11.3
- ABLIM1 (actin binding LIM protein 1)
- ADD3 (adducin 3)
- APOLD1 (apolipoprotein L domain containing 1)
- AQP3 (aquaporin 3 (Gill blood group))
- AREG (amphiregulin)
- ASNS (asparagine synthetase (glutamine-hydrolyzing))
- ASS1 (argininosuccinate synthase 1)
- ATF3 (activating transcription factor 3)
- CA2 (carbonic anhydrase 2)
- CBLB (Cbl proto-oncogene B)
- CD52 (CD52 molecule)
- CDC25B (cell division cycle 25B)
- CDKN1A (cyclin dependent kinase inhibitor 1A)
- CEBPG (CCAAT enhancer binding protein gamma)
- CFB (complement factor B)
- CHAC1 (ChaC glutathione specific gamma-glutamylcyclotransferase 1)
- CLIC4 (CLIC family member 4)
- CXCL2 (C-X-C motif chemokine ligand 2)
- DDIT3 (DNA damage inducible transcript 3)
- DDIT4 (DNA damage inducible transcript 4)
- DOCK9 (dedicator of cytokinesis 9)
- DSP (desmoplakin)
- ECM1 (extracellular matrix protein 1)
- EPAS1 (endothelial PAS domain protein 1)
- FN1 (fibronectin 1)
- GARS1 (glycyl-tRNA synthetase 1)
- GDF15 (growth differentiation factor 15)
- GOT1 (glutamic-oxaloacetic transaminase 1)
- HBB (hemoglobin subunit beta)
- HMOX1 (heme oxygenase 1)
- IFITM1 (interferon induced transmembrane protein 1)
- IL6 (interleukin 6)
- KLF4 (KLF transcription factor 4)
- KLF9 (KLF transcription factor 9)
- KLHDC2 (kelch domain containing 2)
- KRT6B (keratin 6B)
- KYNU (kynureninase)
- LXN (latexin)
- MAL (mal, T cell differentiation protein (MAL blood group))
- MAN1A1 (mannosidase alpha class 1A member 1)
- MAP7 (microtubule associated protein 7)
- MARS1 (methionyl-tRNA synthetase 1)
- MTSS1 (MTSS I-BAR domain containing 1)
- NEAT1 (nuclear paraspeckle assembly transcript 1)
- NT5E (5'-nucleotidase ecto)
- NUPR1 (nuclear protein 1, transcriptional regulator)
- PCK2 (phosphoenolpyruvate carboxykinase 2, mitochondrial)
- PHGDH (phosphoglycerate dehydrogenase)
- PROM1 (prominin 1)
- PSAT1 (phosphoserine aminotransferase 1)
- RND3 (Rho family GTPase 3)
- SARS1 (seryl-tRNA synthetase 1)
- SEL1L3 (SEL1L family member 3)
- SELL (selectin L)
- SERPINA3 (serpin family A member 3)
- SGK1 (serum/glucocorticoid regulated kinase 1)
- SHMT2 (serine hydroxymethyltransferase 2)
- SLC38A1 (solute carrier family 38 member 1)
- SLC38A2 (solute carrier family 38 member 2)
- SLC7A11 (solute carrier family 7 member 11)
- SLC7A5 (solute carrier family 7 member 5)
- SNHG32 (small nucleolar RNA host gene 32)
- SRGN (serglycin)
- STC2 (stanniocalcin 2)
- TBXA2R (thromboxane A2 receptor)
- THBS2 (thrombospondin 2)
- TNFRSF11B (TNF receptor superfamily member 11b)
- TRIB3 (tribbles pseudokinase 3)
- WARS1 (tryptophanyl-tRNA synthetase 1)
- XBP1 (X-box binding protein 1)

Decreased expression (22):
- BNIP3 (BCL2 interacting protein 3)
- CDC42EP4 (CDC42 effector protein 4)
- CHRDL1 (chordin like 1)
- CORO1A (coronin 1A)
- CSRP2 (cysteine and glycine rich protein 2)
- CXCL13 (C-X-C motif chemokine ligand 13)
- EFEMP1 (EGF-like fibulin extracellular matrix protein 1)
- HLA-DQA1 (major histocompatibility complex, class II, DQ alpha 1)
- HSPA2 (heat shock protein family A (Hsp70) member 2)
- IGHD (immunoglobulin heavy constant delta)
- IGLV3-19 (immunoglobulin lambda variable 3-19)
- JPT1 (Jupiter microtubule associated homolog 1)
- LAPTM4B (lysosomal protein transmembrane 4 beta)
- PLAC8 (placenta associated 8)
- PUF60 (poly(U) binding splicing factor 60)
- RARRES2 (retinoic acid receptor responder 2)
- SLC35F2 (solute carrier family 35 member F2)
- SLC5A6 (solute carrier family 5 member 6)
- STIP1 (stress induced phosphoprotein 1)
- TAGLN2 (transgelin 2)
- TSPAN8 (tetraspanin 8)
- ZW10 (zw10 kinetochore protein)

Gene set: BRD-K17075857_Chloroxine_PC3_24.0_h_10.0_um
